Gene set: TTK
Species: Homo sapiens
Database: Enrichr library LINCS L1000 CRISPR KO Consensus Sigs
Set type: genes differentially expressed after knockdown, knockout, mutation or overexpression of the named gene
Resource: https://maayanlab.cloud/sigcom-lincs/#/Download

Up-regulated or higher (246):
ABHD4, ABI1, ABLIM1, ACOT9, ADAMTS5, AGT, AKR1B10, AKR1C1, AKR1C2, AKR1C3, ALDH1A1, ALDH2, AMIGO2, ANXA1, ANXA3, APLP2, AREG, ARG2, ARMCX3, ASNS, ATF3, ATF4, ATG14, BAG3, BEX4,
BMP2, BMP7, BRD2, BRD4, BTG1, BTG2, C3, CCDC28A, CCL2, CCL20, CCN2, CD55, CDH13, CDH2, CDKN1A, CEBPB, CEMIP, CHIC2, CIAO3, CLCA2, CLU, COCH, COL15A1, CRAT, CSGALNACT1,
CSNK1E, CST3, CSTA, CXCL1, CXCL8, DAAM1, DDIT3, DDIT4, DDX3X, DNAJB2, DNAJB9, DNAJC6, DSG3, DSP, DUSP4, DUSP6, EGR1, EGR3, EIF1, EIF2AK3, ELF1, EPHA2, ERGIC3, EXT1, F2RL1,
F3, F5, FAIM, FBLN2, FBXW7, FGB, FGG, FILIP1L, FOSB, FOSL2, FOXO1, FTH1, GAD1, GADD45A, GADD45B, GDF15, GEM, GLS, GNAS, GPR87, GPX3, GRAMD2B, HEBP2, HECA, HERPUD1,
HES1, HGD, HIVEP2, HLA-B, HLA-C, HLA-E, HLA-F, HMOX1, HSPA1A, HSPA5, HSPB1, IER3, IFI27, IGFBP5, IL1A, IL1B, IL32, INHBA, INSR, IRF7, ISG20, JMJD1C, JUNB, KCNJ16, KDM3A,
KLF4, KRT14, KRT15, KRT17, KRT23, KRT5, KRT6A, KRT6B, KRT7, KRT8, KRT81, LAMC2, LBH, LIMS1, LRRFIP1, MAFF, MAN2A1, MAP1LC3B, MAP3K7CL, MAP7, MARF1, MET, MOAP1, MT1H, MT1HL1,
MT1X, MTUS1, MYC, NAMPT, NCAM1, NEU1, NFKBIA, NKX3-1, NMB, NR4A1, NUP58, NUPR1, OSBPL2, OSER1, PBXIP1, PCCB, PERP, PHACTR2, PHLDA1, PMAIP1, PMEPA1, POLD4, POU2AF1, PPP1R15A, PRDX1,
PROM1, PTGS2, RBP4, RELB, RETREG1, RFNG, RND3, RNF103, RRAGC, RSRC2, RYBP, S100A2, SAT1, SC5D, SDC4, SEC62, SEMA3C, SERINC1, SERP1, SERPINB2, SERPINB5, SERPINB7, SFN, SGCB, SIAH2,
SIK1, SLC19A2, SLC2A1, SLC35E1, SLC38A1, SLC39A14, SLC3A2, SLC7A5, SLPI, SOD2, SORBS2, SOX4, SPOCK1, SPRR1B, SQSTM1, STC2, STXBP2, TAP1, TAX1BP1, TF, TIMM9, TIPARP, TMCC1, TNFAIP3, TNFRSF12A,
TNFSF10, TNXB, TPD52L1, TSC22D2, TSC22D3, TSPAN13, TSPAN8, TUBA4A, TUFT1, TXNIP, TXNL4B, UBXN7, WIPI1, XBP1, YPEL5, YWHAB, ZC3H12A, ZHX2, ZNF281, ZNF410, ZNF91

Down-regulated or lower (249):
NVL, KAT2B, ADAM28, LYPLA1, COL5A2, HOXD1, PMS1, ANXA6, CENPF, MDFIC, SOCS5, MMP1, AURKB, G3BP1, SMAD6, HPGD, CDK1, SEMA4C, COLEC12, ADGRG2, CDC7, CIT, NEIL3, CXCL12, ATP8A1,
MLPH, CDCA4, KIF15, CDC42EP3, REC8, LPXN, HAS2, GCG, ACTG2, TEAD4, IL7R, PCOLCE, COL6A3, CFD, PRKCA, TIMELESS, CCNB2, PNMA2, APLP1, LY6E, DIAPH2, POU5F1B, PDLIM1, FAR2, RGS4,
SKP2, NEMP1, TNC, ASPM, TRAPPC2L, PYCARD, TOP2A, BCAT2, LRP8, ASS1, COL3A1, C2CD5, RPL39L, ABHD6, TCTA, AKR7A3, CDC42EP4, CAD, MAMLD1, WFDC1, POSTN, DOCK10, CDC20, TFF3, EML4,
RCAN2, CHI3L1, OPHN1, REG3A, BUB1B, MME, PBK, ANXA4, RPA3, RAD54B, SHB, ITPKB, CD52, GMDS, SMC6, FBP1, PBX3, NANOG, DDR2, CGA, CCNA2, TRIB2, GAS1, BUB1, PITPNC1,
CD58, KIF4A, PCK1, ASXL2, ERAP2, FAM86B1, NR2F1, SLC3A1, SCG2, CRABP1, ACAA2, PPP2R5A, PLGRKT, VIM, MTRR, ZWINT, TROAP, HMMR, ITGA4, ANXA10, HMGB3, CD320, ZDHHC13, MAT2A, GALNS,
PSRC1, TRPV2, ZMIZ1, FOXM1, NETO2, PDE4A, TFPI2, SORT1, UGT2B17, IGFBP6, FGFR3, WDR6, DPYD, POLR2L, SERPINF1, NLRP2, CDCA3, SST, ATP10B, DCUN1D4, SPAG5, PARVB, WDR7, DUSP22, APOBEC3B,
BMP5, RPS4Y1, KLHL9, TFDP1, NXF3, ENPP1, TMEM158, KIF20B, NES, CRABP2, DMXL2, NELL2, POLE2, GPRC5B, MEIS2, KIF14, TMEM164, LSM4, ALX1, NXN, CEP55, NSD2, LDB2, GTSE1, ACAT2,
LTBP1, PRC1, ESPL1, GPR183, IL1RAP, AKR7A2, ATP1A1, ADH1B, LPCAT1, FOCAD, COX7B, DEPDC1, CDH11, SRD5A1, PIMREG, NCAPD2, DNAAF5, MMD, SELENBP1, MYBL1, DPYSL2, NACC2, DNASE1L3, TRIP13, TCF21,
CENPE, NCAPD3, WT1, SLC4A4, PSIP1, NUP85, ACP5, ERCC6L, PLK1, DNMT3B, DLGAP5, ANPEP, RANBP1, TENT4A, PAPSS2, STX2, EIF1AY, LIN28A, LUC7L3, OIP5, LMNB1, HOXB6, CEP57, BPHL, KDM5D,
ZWILCH, VPS28, BNC2, PRIM2, UNC13B, KIF20A, NAV3, ALDH1A2, ST6GALNAC2, RGL1, MAL, KIF18B, XYLT1, PRKDC, REG1B, BIRC5, PTGER2, PFKL, KIF23, SRPX, SLC16A5, PMM2, CDC25B, TIMM22
